Gene list: BRD-K53638321_-666_HT29_6.0_h_10.0_um
Species: Homo sapiens
Database: Harmonizome dataset LINCS L1000 CMAP Signatures of Differentially Expressed Genes for Small Molecules
Set type: small molecule perturbation
Association: gene-small molecule associations by differential expression of gene following small molecule perturbation
Measurement: gene expression by L1000 assay

Increased expression (18):
1060P11.3, ADD3, CFB, CTH, CYP1B1, CYP51A1, DHCR24, FADS1, HMGCR, HMGCS1, HMOX1, INSIG1, MSMO1, RPS11, S100A9, SCD, SPTSSA, TNFAIP2

Decreased expression (12):
PLEKHM1, NETO2, RNASE1, MACF1, IGL, A2M, TUBB2A, EGFR, IFI6, PEA15, TSPAN12, AREG
